Gene list: MGS1121 Murine E14 tongue Tgfbr2 conditional KO v WT GSE45968
Species: Mus musculus
Database: Enrichr library SysMyo Muscle Gene Sets
Study: GSE45968
Set type: genes differentially expressed in disease samples or models against controls
Resource: http://sys-myo.rhcloud.com/

Up-regulated or higher (189):
C1qtnf2, Xdh, Krt17, Vit, Frk, Minar2, Itgb8, Prx, Mrgprf, Siglech, Insyn2b, Rgs2, Pkp1, Plek, Fads2b, Hexb, Mb, C1qb, Col17a1, Cldn1, Dcn, Bbc3, Mag, Plxdc1, Gal,
Tcim, Slc39a2, Ldb2, Smco3, Sostdc1, Cdh10, Efemp1, Stom, Stmn3, Tmc7, Slc2a1, Gt(ROSA)26Sor, Tns4, Blnk, Hsd17b11, Gata6, Junb, C1qa, Gm11627, Best2, Spock3, Kcne3, Syt4, Mafb, Cpm,
Gstm1, Tbx18, Colec12, Npr3, AU021092, Camk2n1, Galnt12, Barx2, S100a5, Egfl8, Ndrg4, Aldh9a1, Pthlh, Lgals3, Isg20, Sncg, Col9a1, Shisa3, H2bc21, Wnt10a, Mfsd6, Nefl, Scara5, Igfbp7, Cd83,
Pcdh8, Gm20559, Epha5, Cnmd, Vsig8, Gpr34, Ifitm1, Syt13, Lum, C1s1, Vstm5, Mpeg1, Medag, F3, Hs3st5, Nalcn, Grb14, Fam162b, C3ar1, Tbx22, Acsbg1, Tec, Nipal1, Ddit4, Cnrip1,
Trim29, Crip1, Pacsin1, Lrrtm3, Cda, Ctss, Eya2, Larp6, Celf4, Adamts18, Sned1, Vtn, Mims2, Cyp7b1, Fst, Cers4, Penk, Igfbp1, Hvcn1, Pmaip1, BC028528, Thy1, Rfx8, Serping1, Avpr1a,
Mgst1, Ndrg1, Rarres2, Arhgap6, Dsp, Ndrg2, Selenop, Id4, P2ry12, Pygl, Krt6a, Col4a5, Cxcl13, Cthrc1, Cdkn2b, Fam43a, Flrt3, S100a6, Sdc1, Dpyd, Anxa3, Cyp2j6, Ostm1, Mpped2, Pdlim2,
Arsj, Adora2b, Spp1, Scara3, Srpx, Maf, Aldh1a1, Aldoc, Ctso, Slitrk1, Tlcd2, Wnk4, Ramp1, Mtus1, Egr2, Lama3, Qpct, Sema3d, C1qc, Mdfic, Ccn3, Asprv1, Adamdec1, Mbp, Pkdcc,
Egln3, Slitrk6, Htra1, Lpcat2, Ppp1r3b, Crebrf, Bhlhe22, Polk, Ppl, Tmprss13, Enpp2, Shox2, Gjb2, Ch25h
